Organism: Homo sapiens
Source: Enrichr library LINCS L1000 Chem Pert
Set type: genes differentially expressed after treatment with a drug or compound
Resource: https://clue.io/

Up-regulated or higher (188):
ALDH18A1, ANGPT2, DMTN, GOLGA1, TCF20, CCNA1, PROM1, COL18A1, VCAM1, FOSL2, DLEC1, CXCL11, MPIG6B, CTBP2, PPP6R1, CBFB, RASA1, CTNNA1, FRS2, PLS1, MELK, NEU2, HIGD1B, ANKRA2, APOE,
ARL4C, NRG1, YBX1, CCNA2, CXCR5, ZNF629, CRISP1, ACOX1, ALDH7A1, DCLK1, IGFBP1, FZR1, CRH, SNHG20, DBH, DST, GNAI3, PTPRC, FBXO24, CHRDL1, BFSP2, EN2, DDX52, PKP3, MIA2,
CEP68, C5, ATXN2L, KIR3DL1, MAPKBP1, ITSN1, NOTCH1, TEDC2, ETV2, APOOL, AGPAT1, BAX, ANK1, ELP4, GTF2H3, ZNF91, VWA7, GTF3A, WDR7, CCKBR, GRIP2, BCL7C, NPM1, CYP2A6, GRK6,
FAM174C, CLASP2, CCDC144A, PRPF18, CNPPD1, NSG2, BAP1, GADD45A, CALCRL, JAG2, C10orf95, PAGR1, ITGB4, GZMK, ACO2, CGREF1, OGFRL1, FUT1, AMDHD2, TAF1A, NUDCD3, PROS1, DMAC2, TNFRSF25, ADCYAP1,
BEST2, DGCR8, PPIG, CA5BP1, JMJD7, AKR1C3, KAT2B, ERBB3, CTSS, LIN7A, GRN, CAMK2B, ATN1, H2AX, GMFB, CASQ2, ENSA, DAPK1, PLPBP, DNMT3L, ESRRA, DR1, GP9, BMP15, CDS2,
CAPN1, ATF7IP, CDKN2A, DNAH3, ABR, CFH, CACNA1D, CD3E, AKAP9, NAXD, CTBP1, CLU, DHRS12, ATP6V0A1, ANGPTL2, WWC2, ARHGAP11A, AKR1C2, CDKN2D, COPS7B, CHD5, GUCY1B2, BNIP3, LAMA3, TBC1D9B,
COPS8, CACNA1F, APIP, CPNE6, BTF3, ID4, DUSP22, COL1A1, HAB1, MACROH2A1, BIRC2, PTPN12, MAP3K4, APBB2, ARHGEF18, ATAD2, TFDP2, CCND2, NOP14-AS1, AURKA, CD163, TCP11L1, ARFIP2, LOC145678, RELB,
ARHGAP28, GSC2, H2BC8, CA12, DPM2, RAB3GAP2, PACSIN3, CD93, SLC17A7, GHR, GINS3, ADSL, ACADL

Down-regulated or lower (134):
AASDHPPT ABLIM1 ACTL6B ACTR5 ADCY2 ADD3 ADSL AGK ALDOC ALX3 AOX1 APAF1 ARAP2 ARHGAP25 ARHGAP32 ARHGEF12 ARHGEF17 ARID4B ARL6IP4 ASGR1 ASMT ATP2A3 ATP2B3 ATP2C1 ATP5MG
ATP9A ATXN1 B3GALT1 B3GNT1 BCLAF1 BMP4 BRF2 CASP10 CASP3 CASP6 CCHCR1 CCNT2 CD3G CD4 CDK5RAP3 CEP43 CEP76 CGA CHD3 CHRNA6 CISD1 CLEC4M COL5A1 COX5B COX7C
CROCC CSNK2A1 CSPG5 CTNND1 DAXX DBP DCAF7 DDX43 DIMT1 DIPK2B DKK3 DMAC2L DMP1 DNAH17 DNAI2 DNAJC4 DNAJC6 DOCK6 DPYD DSP DYRK1B EDA EIF4A1 ELK4 EPS15
EVI2B EVX1 EYA2 FAM171A1 FAM32A FBLN2 FBXO11 FBXO42 FDFT1 FGFR2 FKBP1A FOXM1 GAL GNPDA1 GPR161 HAUS5 HLA-DMA HLA-DRA IFNA2 IGF2R JMJD6 JPT2 KBTBD2 KCND3 LINC01565
LOC100170939 METRN METTL4 MNAT1 MOG MYO10 MYO1F NOC2L NOSIP NPAS2 NPRL3 NUP214 NUP93 NUS1P3 NUSAP1 P2RY13 PLK1 PRDX6 PRR15L PUM2 RAB3GAP1 RAC2 RECK RFX5 RPAP1
SLC25A46 SMNDC1 TCERG1 TMCO1 TRAPPC6A TSR3 TUBB6 USP14 XPNPEP1

Set: CPC017 MCF7 6H-trichostatin a-10.0
